MGS42 Human skel muscle exercised ctl v insulin sensitivity PMID 15687108
Homo sapiens, Enrichr library SysMyo Muscle Gene Sets

Study: PMID:15687108
Set type: genes differentially expressed in disease samples or models against controls
Resource: http://sys-myo.rhcloud.com/

Up-regulated or higher (29):
B4GALT2, BGN, CCNB2, CDKN1B, CELF2, COQ8A, CORIN, CTBP1, DISC1, EGFL7, FADS1, FHL1, G3BP2, GBGT1, NFKBIL1, NIT1, PGRMC1, PNPLA2, PPM1H, QPRT, RXFP3, SCFD1, TAGLN3, TANGO6, TIMP3,
TTN, TUBB3, VWF, ZIC3
